Gene set: Up-regulated Soluble Proteins In Cerebellum Of 12 Wk R6/2 Mice PXD004973
Species: Homo sapiens
Database: Enrichr library HDSigDB Human 2021
Set type: gene signatures collected for Huntington's disease research
Resource: https://www.hdinhd.org/

Genes (400):
AAR2, AASDHPPT, ABCB7, ABCF2, ABCF2-H2BK1, ABCF3, ABCG1, ABCG2, ACAP2, ACLY, AHCTF1, ALDH18A1, ALDH3A2, ALDOB, AMMECR1, AMT, ANGEL2, ANKFY1, ARHGAP35, ARHGEF10L, ARHGEF25, ARL6, ASAH1, ASCC1, ASF1B,
ATP5MJ, ATP6AP2, ATPAF1, AVL9, B3GALT5, BARHL2, BCAS3, BCHE, BEX4, BIRC6, BLMH, BLOC1S1, BRAP, BRINP2, C3, C8orf44-SGK3, CAB39L, CAD, CAMK2D, CARD19, CARD9, CASP3, CCAR2, CCDC120, CCNK,
CDADC1, CDC20, CERT1, CFAP69, CFAP97D1, CHST1, CLCN1, CLCN2, CLCN7, CMTR1, CNOT10, COG6, COPS5, CP, CRAT, CRTC2, CSNK1G3, CTNNBL1, CTPS1, CTPS2, CTSD, CUL2, CUL9, CYB5R1, CYCS,
CYCTP, CYP2J2, DARS2, DAZAP2, DCN, DDX18, DECR1, DGAT2, DGCR8, DGKE, DHRS4, DHRS4L1, DHRS4L2, DHX36, DIS3, DKC1, DLAT, DLD, DMXL1, DOCK1, DOCK5, DRAM1, DYNLRB2, EBF1, EBF4,
ECI2, EEFSEC, ELAVL1, ELF2, ELMOD2, EMC1, EML3, EPB41, ERI3, FAM120C, FARSA, FARSB, FBXL19, FBXW4, FETUB, FIP1L1, FKBP15, FOLH1, FOLH1B, FOXP4, FRMD6, FRYL, FUCA2, GALNT12, GCN1,
GDAP2, GLRX, GMEB2, GMPS, GNA12, GPR155, GRIK2, GSTM1, GSTM2, GSTM5, GTF3C1, GTF3C3, GUCY1B1, HACE1, HAPLN2, HAUS5, HDHD5, HECTD4, HIPK3, HIVEP1, HK1, HNRNPA0, HSD17B11, HSD17B13, HSP90AA1,
HSP90AA4P, HSP90AB1, HSP90AB3P, HSPA12A, HSPA12B, HSPBP1, IARS2, ICOSLG, IDH3B, IFT46, IL1RAPL2, ILK, ING1, INPP4A, INPP4B, INPP5E, IPO4, ITGA3, ITGAV, JUN, KCNB2, KCNMA1, KCTD7, KDSR, KHK,
KIDINS220, KIF6, KLF13, KRT81, KRT83, KRT86, LAMP2, LIFR, LRIG1, LRRC47, LRRC4B, LRRC59, LRRK2, LYN, MAD2L1BP, MAOB, MAP3K20, MAP4K3, MAPK4, MAPK6, MAPK8IP3, MARS2, MATR3, MB21D2, MCF2L,
MDGA2, ME1, MECR, MED29, METTL14, MIEF2, MINDY3, MIPEP, MOXD1, MRPL20, MRPL21, MRPS16, MSH2, MSRB3, MTF1, MTM1, MYH7, NAALAD2, NAXE, NBEA, NDUFAF4, NEU1, NFATC2, NIBAN2, NIPA2,
NIPAL1, NOS3, NOTCH1, NRIP3, NUCLEOLIN, NUDT21, NUFIP1, NUP133, NUP160, NUP210, NUP88, NYAP1, OCRL, ODR4, OLR1, OSBPL10, OSBPL11, PALLD, PARD6G, PARP2, PCBP2, PDS5B, PGRMC1, PGRMC2, PHKA1,
PI4K2A, PIK3CA, PLCL2, PLEKHA3, PLPP2, POMGNT1, POP1, PPID, PPP1R18, PPP1R8, PRDX1, PRKAB2, PRMT1, PRPF31, PRPS1, PRPSAP2, PSMB2, PSMG1, PTBP1, PTPRC, QSOX1, RAB32, RBM24, RBM26, RBM38,
RBMXL2, RCBTB1, RCHY1, RDH14, RELN, RFTN1, RIMBP2, RNASEH2B, RNASET2, RNF121, RNFT1, RNPC3, RPL24, RPS16, RTCA, SAE1, SARS1, SCAF8, SCLY, SCYL1, SCYL2, SDR39U1, SEC23B, SEC24A, SEC24C,
SEPHS1, SEPTIN5, SERGEF, SERPING1, SF3B1, SGCD, SGK3, SH3BGRL2, SIK3, SIN3A, SLC18A2, SLC25A12, SLC25A13, SLC25A16, SLC25A25, SLC25A5, SLC40A1, SLC46A1, SLC4A2, SMARCAL1, SMCHD1, SMG6, SMYD3, SNX18, SNX33,
SNX9, SPAG6, SPHK1, SSNA1, ST8SIA3, STIM2, STK32B, STX18, SUCLG1, SYMPK, TAMALIN, TANC1, TAPT1, TARDBP, TAS2R4, TBC1D14, TBCC, TEKT3, TF, THNSL1, THOC2, TMED8, TMEM259, TMEM67, TMF1,
TNFRSF21, TOR1A, TPK1, TRAF3, TRAPPC11, TRAPPC8, TRIL, TRIM32, TRMT112, TRPM3, TSC1, TTC32, TTC38, TTPA, TXNDC15, UBA2, UBE2E3, UBE2H, UBE2J1, UMPS, UPF1, UQCC1, USP12, USP19, USP7,
VDAC3, VIPAS39, VPS29, VPS35, VPS53, VPS8, VWA7, WASHC5, WDR35, WRAP73, WWP2, XPOT, YARS2, YBX3, ZC3H15, ZFAND2A, ZFPM2, ZFR2, ZGPAT, ZNF414, ZNF580, ZNF593, ZNF654, ZNFX1, ZW10
